FOXA1 (DataSet_03_081)
Homo sapiens, KnockTF

Method: differential expression after knockdown or knockout of a transcription factor or cofactor; direction is not given

Most changed genes, in the source's order (500):
S100A9 S100A8 FXYD4 KRT13 ANXA1 ASCL1 LCN2 SPDEF ABCA1 AKR1C3 ATP6V1B1 HMOX1 DDIT4 H4C8 LOXL4 GPNMB QPRT KCNK12 VTCN1 FOS TFF1 HEY2 PTGES CDCA5 H2AC18
AURKB PAPSS2 MALL H2AC6 GINS2 UGT1A6 CITED2 KLK6 CAV1 SPRR3 H2BC8 TRIP13 KIFC1 LYN BTG1 RIPPLY3 SACK1D TK1 SLC31A2 PBK CCNA2 FBXO32 S100A4 IFITM1 PCP4
KAT2B CYP24A1 PTTG3P PTTG1 STARD10 PMP22 CDCA3 TROAP H2AC19 CDT1 CCNB2 ID3 CDKN3 OAS2 CYP1B1 DDIT3 POLA2 MELK CKS1B THBS3 DNAJB9 UBE2T AURKA KRT17 KIF2C
MSMB IGFBP4 CDC20 PRC1 ELAPOR1 DHRS2 CEP55 XBP1 SC5D TOP2A FOXO4 SLC11A2 SLC39A6 NCAPG2 FANCI ALDH1A3 NCAPG DLGAP5 CBX5 H4C3 SLC39A2 SERPINA3 NUSAP1 PPP1R3C CRABP2
ATAD2 IFITM3 THRSP STC1 CDCA8 ERMP1 ASF1B MAP3K1 CENPA PRICKLE2 KIF20A RRM2 H2BC21 ISG15 SYTL4 DCLK1 S100P GABARAPL1 BUB1 CA2 RAD51AP1 RHPN2 PRIM1 UPK2 CTSH
FAM178B ACOX2 MXD4 PRR11 COL5A1 PSAP ASS1 PLK4 COL4A5 LMCD1 KRT15 CENPM CLIC3 TYMS IDH1 IFI27 SPDL1 CCNB1 CHEK1 HCP5 NFE2L1 RPRM POLE2 PHF19 TTK
HMGB2 AKR1C4 BTG2 RACGAP1 HJURP PLA2G10 ASPM MCM5 DNAJC9 SHISA2 SPC24 SUMF1 E2F2 H2AC20 MCM2 TNFRSF21 SGO1 RFC4 ERP27 FEN1 PLK1 MX1 USP18 TACC3 HOXA5
KIF20B YPEL5 IFIT3 MND1 ERRFI1 CCNF TPX2 YBX2 LMNB1 CENPK HMMR SLC2A10 MORN2 ELF3 H1-2 ZNF185 H3C10 CYP1A1 MICB FANCG RUSC1 AOX1 POLQ SUV39H1 TFPI
NFIL3 E2F7 CKAP2L RNASEH2A BIRC5 TCHHL1 ENC1 KIF11 HSPB8 KIF14 KLHL24 STRA6 ANLN EPB41L4A-AS1 DSCC1 CENPL GINS3 UBE2C ANXA8 RRM1 SLC15A3 TP53INP1 GBP2 RHOBTB3 BGN
SEMA4C CAV2 EPHX1 KLK8 MAP1LC3B RPL39L PRICKLE1 MIR21 MAOB CENPE TIMELESS BARD1 TGFBR2 KIF4A UCP2 GLRX NUDT1 ENPP5 RET AMTN CAMK2N1 RAB30 RAB15 CENPN IFITM2
CHAF1B PKMYT1 TRIM2 UBL3 OIP5 MYO6 MCUB PARP1 ACKR2 NDC80 LAMC1 MT1F LHX2 MCM10 H2AC8 CDH26 STIL DNAAF1 MDC1 MT1A GMNN GTSE1 CDCA2 RPA3 MAN1A1
AKIRIN2 CYB5R1 TGFBI F12 PAQR4 H2BC5 INHBB RAB9A DEPDC1B GSTK1 CKS2 EEIG2 GPRC5A NEMP1 PLXDC2 CENPU DARS2 RANBP1 FTH1 ECT2 SHPK CBR3 ST3GAL4 VIPR1 YPEL2
H3C4 ZFP36L1 HIPK2 ACTA2 MAD2L1 H3C7 ICAM3 MCM6 RND3 CTSD SAT1 BST2 H4C5 DCDC2 TUBB4B AGR2 H1-0 MCM7 IFI6 CEACAM6 TBC1D31 TTF2 RAD54L EBP BLM
RDX HAUS8 KNTC1 MT2A DENND5B RGS16 SMAD6 RFC3 DNASE1L2 FOXA1 TUBB DSN1 MASTL MCM3 CAPS H2AZ1 IRS1 NRCAM FAM89B CDK2 GPR68 NKD2 LYAR CCND3 NUP205
PCSK1N GINS4 SULF2 SH3YL1 FOXM1 BRI3 PREX1 CDC25C WDR54 S100A7 PCMTD1 TIPIN CENPF PPP1R15A RBPMS2 KPNA2 HECW2 GRN NR2C2AP SPC25 LOC154761 KDELR3 SGK1 RXRA LHX4
TSC22D2 DHRS3 ZNF689 TNFSF10 NCAPD2 SNCG DNAJC22 NQO1 CDH3 PLA2G3 MGST3 CAT CDCA4 SIVA1 H2BC12 PLK2 MYC TINCR SUSD2 MCM4 HERC5 PPIH MPZL2 TKT VRK1
PRNP CHPT1 EXOSC9 LMNB2 CEP78 UGDH KRT16 H2AC21 RFWD3 KLF9 TH GPD1L PEPD LOC338758 ITGAV CAPN9 IRX4 ITGB3BP CMPK2 PSRC1 BCL2L12 IFIT1 FTL STXBP5 NUP107
GNS ST3GAL5 SLC44A1 CLCN7 SUSD3 ZWINT ZYX KIF23 PODXL GGH HSPA14 KLF13 KLK5 TSPAN10 DTNA BASP1 S100A11 MKNK2 PABPC4 CREB3L4 SLC2A4RG UHRF1 BRI3BP ANO6 TUBG1
XRCC3 LYPD3 ID2 PIK3R2 STC2 MMD CEACAM5 TUFT1 CTSA ALDH3B1 LOC646214 SPAG9 PINK1 SSPOP BAMBI SCARB1 PSG4 TMEM106C PLSCR1 KIF1A POLA1 MT1X TFF3 TMC4 PTPRK
LHFPL2 TBL1X PTGR1 CBLB ABCC2 SLC6A6 RB1CC1 MAP6D1 CENPQ ESPL1 DNPEP EFNA1 TM7SF2 TAF5 SAC3D1 NEK2 PBX1 AMOT CCNG2 MFSD1 GPSM2 FAM110B ATOSA PARP9 GDF15
